# CPC012 MCF7 24H-BRD-K03736784-10.0

Organism: Homo sapiens
Source: Enrichr library LINCS L1000 Chem Pert
Set type: genes differentially expressed after treatment with a drug or compound
Resource: https://clue.io/

Up-regulated or higher (169):
BTN3A3, IGHM, TLCD3A, DICER1, ENDOU, APEH, MCOLN1, CD81, LYRM1, MELK, ADIPOR2, CYP2U1, FBXO24, MAU2, CASP1, CD93, HOXA11, ZNF586, FAM149B1, ATP2B2, NOX4, B3GNT1, CDKN2A, TBC1D9B, ERLIN1,
EPHA3, CALU, HLF, LHX2, CLN3, DUSP26, AMT, F8, OTULINL, GRM1, HFE, CTBP1, SH3BP5, CYP4F11, CCKBR, FAM53C, TBC1D1, ABCA3, BAG4, CA6, AHNAK, COBL, KCNN1, DPT, GBX2,
TOMM70, CDC40, ARHGAP25, KNL1, AMZ2, CEP76, DEXI, BBS4, ABCA1, PTK2B, CRKL, GMPPA, PAGR1, ANKRA2, F13B, PTGES, HERC6, ABCB4, IL17RC, PKP3, B3GALT2, TFPI, SMC1A, PRPF18, DBH,
HNRNPH2, EXOSC5, EP300, CYLD, BTD, ASB4, DKFZP434A062, CD40, COLGALT2, CACNA1B, HSPA13, LIMCH1, ICAM1, GSTM1, HSPH1, COQ4, KLHL21, DMAC2L, CAPRIN1, KAT7, HADHA, CNTN1, ECI2, HEBP1, IL16,
KHDRBS3, PMM2, C12orf43, NOSIP, KLHL26, FAM234B, DNAI2, SPACA9, BNC2, ANGEL2, LOXL1, IQGAP1, HNRNPDL, PWP1, OXSR1, CDH15, POLD4, GPX2, CLP1, CRISP1, HLTF, ANKRD12, AASS, TMEM258, NUSAP1,
ADRA1A, BFSP2, EDEM3, SYNGR3, CRBN, UBQLN2, VCAM1, CCR3, VWA7, GATA1, ABCB6, BAP1, SLC35F6, AAK1, ATP6V1E1, MPIG6B, GSDME, ABHD2, FDFT1, CHD5, DDX11, APOE, HEMK1, DTNB, AKR1B1,
ETV2, ATP6V0A2, ACTG1, CREBL2, EIF4E2, INPP5D, CACNA1D, C1R, DTL, GBE1, CDHR1, ABAT, RETREG2, ALDOB, PEA15, CCKAR, ESR1, CILP, ERGIC3

Down-regulated or lower (160):
AASDHPPT, ABHD5, ADK, AFF1, AGK, AKR1C1, ALAD, ALDH3B1, ALDH6A1, ALDOB, ALDOC, ALG8, ALPK1, AMD1, ANXA2P3, APAF1, APOOL, ARHGAP33, ARHGAP35, ARHGEF17, ARPP19, ARRB1, ASMT, ATG2B, ATP2A3,
ATP6V0C, ATP6V1D, ATP9A, ATRX, BABAM2, BST2, CACNG2, CADM4, CAPN3, CAPNS1, CAPRIN1, CASP10, CBLB, CCDC33, CCDC85B, CD3G, CD44, CD80, CDHR5, CDK5R2, CDK9, CDR1, CEP85, CHAD, CHRNA2,
CHRNA4, CLCNKB, CLEC5A, CLEC7A, CNOT4, CPOX, CPSF7, CTTN, CYB5R4, DBP, DDX19A, DEFB1, DGCR6L, DHX38, DICER1, DLG1, DNAH17, DOCK9, DPF2, DRG1, DUSP3, DYRK2, EBP, EFCAB14, EID1,
EIF5A, EMC9, EPS8L1, EPS8L2, ERBB2, ETF1, FBRS, FBXO11, FEM1B, FERMT2, FGFR1, FNDC3A, FRZB, FXR1, GABBR2, GABRA6, GAR1, GGA3, GGCX, GINS1, GINS3, GOLGB1, GPR161, GPR37L1, HBB,
HLA-DMA, HLA-DRA, HSD17B2, ID2, IGFALS, IGSF3, IHH, ILRUN, ITGA7, ITPR1, JADE2, KAZN, KIAA0753, KIR2DS2, KIR2DS5, LBR, LDHC, LINC01565, LZTS1, MLLT11, MNAT1, MSH6, MTCL1, NET1, NHLRC2,
NOP14-AS1, NRP1, NT5DC2, NTRK2, NUBP2, PARM1, PHC1, PIN1, POP4, PPP1R13B, PSME1, PYGL, RADX, RFX5, RPS6KA1, SLC25A46, SPAG7, SPP1, SRC, TACC2, TARBP1, TBC1D31, TGFBR2, TM9SF1, TMCO1,
TOX4, TPD52L2, TRAPPC6A, UBE3C, UFM1, ZNF783, ZNF79, ZNHIT2, ZNHIT3, ZNHIT6
